Set: SCH-772984
Species: Homo sapiens
Database: Harmonizome dataset LINCS L1000 CMAP Chemical Perturbation Consensus Signatures
Set type: small molecule perturbation
Association: gene-small molecule associations by differential expression of gene following small molecule perturbation
Measurement: gene expression by L1000 assay

Increased expression (11):
- MEF2C (myocyte enhancer factor 2C)
- JUN (Jun proto-oncogene, AP-1 transcription factor subunit)
- CRYAB (crystallin alpha B)
- MYLK (myosin light chain kinase)
- FABP3 (fatty acid binding protein 3)
- TSPO (translocator protein)
- SNAP25 (synaptosome associated protein 25)
- HACD1 (3-hydroxyacyl-CoA dehydratase 1)
- PMP2 (peripheral myelin protein 2)
- ATP1B1 (ATPase Na+/K+ transporting subunit beta 1)
- DUSP22 (dual specificity phosphatase 22)

Decreased expression (7):
CEMIP2, IGFBP3, DUSP6, DYNLT3, DUSP4, DNM1L, SPRY4
